SBI-0640756_SNU-423
Homo sapiens, Harmonizome dataset Tahoe Therapeutics Tahoe 100M Perturbation Atlas

SBI-0640756 perturbation in SNU-423 cell line (Tahoe Therapeutics)

Set type: drug perturbation
Association: gene-drug perturbation associations by differential expression of gene following drug perturbation
Measurement: gene expression by RNA-seq

Increased expression (100):
HSP90AB1 STC1 RPS12 GPC6 FTL VIM OGA HSP90AA1 PLIN2 LDHA DDIT4 MXI1 SPTBN1 ANKRD1 BRD2 RPS3 PGK1 NDRG1 ENO1 AKAP12 IGFBP3 RPL37A ZNF292 PTMA ANKRD11
GOLGA4 HLA-A SRRM2 AKAP9 CTNNA1 MAP1B IGF2R G0S2 STC2 ENO2 GARS1 SH3KBP1 PFKFB3 BNIP3 APLP2 PHF21A WSB1 PPP1R15A PRRC2C TLN1 EIF1 IFI16 RPL4 RAI1 HGS
ELL2 TOP1 EZR GNAS RBPJ NAP1L1 IGFN1 ERRFI1 ARFGEF3 DEPP1 SPAG9 PTPRF HSP90B1 KTN1 RPL13A CLIP1 ZFP36L1 CDCP1 ASPH EIF3A RBM25 ANKRD12 NFE2L1 ATF4 ERC2
ITGA2 SET ARID5B DTNA TPM3 SMAP1 PCLO SEPTIN7 SYNJ2 NEDD4L OSBPL8 HMGN2 RAB7A MARCHF1 INSIG1 RPL12 SESN2 AFDN DDIT3 RPL5 FRMPD4 RACK1 MATR3 KMT2C SON

Decreased expression (100):
- FN1 (fibronectin 1)
- GAPDH (glyceraldehyde-3-phosphate dehydrogenase)
- SOD2 (superoxide dismutase 2)
- FRMD4A (FERM domain containing 4A)
- VCL (vinculin)
- SMAD3 (SMAD family member 3)
- BICC1 (BicC family RNA binding protein 1)
- FNDC3B (fibronectin type III domain containing 3B)
- GLIS3 (GLIS family zinc finger 3)
- GRIN2A (glutamate ionotropic receptor NMDA type subunit 2A)
- EDIL3 (EGF like and discoidin domains 3)
- COL6A3 (collagen type VI alpha 3 chain)
- TNS3 (tensin 3)
- EXT1 (exostosin glycosyltransferase 1)
- AGAP1 (ArfGAP with GTPase domain, ankyrin repeat and PH domain 1)
- TPT1 (tumor protein, translationally-controlled 1)
- AHNAK (AHNAK nucleoprotein)
- SERPINE1 (serpin family E member 1)
- DCBLD2 (discoidin, CUB and LCCL domain containing 2)
- RPS24 (ribosomal protein S24)
- VEGFA (vascular endothelial growth factor A)
- TMSB10 (thymosin beta 10)
- MAML2 (mastermind like transcriptional coactivator 2)
- PLOD2 (procollagen-lysine,2-oxoglutarate 5-dioxygenase 2)
- UBC (ubiquitin C)
- IL1RAPL1 (interleukin 1 receptor accessory protein like 1)
- CADM1 (cell adhesion molecule 1)
- HMGA2 (high mobility group AT-hook 2)
- ACTG1 (actin gamma 1)
- COL1A2 (collagen type I alpha 2 chain)
- RPS23 (ribosomal protein S23)
- IMMP2L (inner mitochondrial membrane peptidase subunit 2)
- PTPRK (protein tyrosine phosphatase receptor type K)
- VMP1 (vacuole membrane protein 1)
- KYNU (kynureninase)
- PHLDA1 (pleckstrin homology like domain family A member 1)
- DPYD (dihydropyrimidine dehydrogenase)
- THBS1 (thrombospondin 1)
- ATXN1 (ataxin 1)
- PRR16 (proline rich 16)
- EEF1A1 (eukaryotic translation elongation factor 1 alpha 1)
- ADAM12 (ADAM metallopeptidase domain 12)
- EGFR (epidermal growth factor receptor)
- RPL36A (ribosomal protein L36a)
- CASK (calcium/calmodulin dependent serine protein kinase)
- NAV2 (neuron navigator 2)
- ZBTB38 (zinc finger and BTB domain containing 38)
- IQCJ-SCHIP1 (IQCJ-SCHIP1 readthrough)
- NAV1 (neuron navigator 1)
- RPLP0 (ribosomal protein lateral stalk subunit P0)
- TFPI (tissue factor pathway inhibitor)
- ABCA1 (ATP binding cassette subfamily A member 1)
- PTPN14 (protein tyrosine phosphatase non-receptor type 14)
- UBE2H (ubiquitin conjugating enzyme E2 H)
- MACF1 (microtubule actin crosslinking factor 1)
- SRGN (serglycin)
- TENT5A (terminal nucleotidyltransferase 5A)
- PARD3 (par-3 family cell polarity regulator)
- FOXP1 (forkhead box P1)
- IL6 (interleukin 6)
- CITED2 (Cbp/p300 interacting transactivator with ED-rich tail 2)
- ZFAND3 (zinc finger AN1-type containing 3)
- MBNL1 (muscleblind like splicing regulator 1)
- RPL23 (ribosomal protein L23)
- COL1A1 (collagen type I alpha 1 chain)
- FAM20C (FAM20C golgi associated secretory pathway kinase)
- UGCG (UDP-glucose ceramide glucosyltransferase)
- GNB1 (G protein subunit beta 1)
- CTSD (cathepsin D)
- MYOF (myoferlin)
- MKLN1 (muskelin 1)
- TANC2 (tetratricopeptide repeat, ankyrin repeat and coiled-coil containing 2)
- EXOC4 (exocyst complex component 4)
- SLC4A7 (solute carrier family 4 member 7)
- DIAPH2 (diaphanous related formin 2)
- HLA-E (major histocompatibility complex, class I, E)
- LOXL2 (lysyl oxidase like 2)
- PTK2 (protein tyrosine kinase 2)
- AKT3 (AKT serine/threonine kinase 3)
- EEF2 (eukaryotic translation elongation factor 2)
- IGF2BP3 (insulin like growth factor 2 mRNA binding protein 3)
- TAPBP (TAP binding protein)
- SLC35F3 (solute carrier family 35 member F3)
- BIRC3 (baculoviral IAP repeat containing 3)
- QKI (QKI, KH domain containing RNA binding)
- P4HB (prolyl 4-hydroxylase subunit beta)
- TNIP1 (TNFAIP3 interacting protein 1)
- CNOT1 (CCR4-NOT transcription complex subunit 1)
- RPS10 (ribosomal protein S10)
- ARRDC3 (arrestin domain containing 3)
- PAPPA (pappalysin 1)
- TUBB (tubulin beta class I)
- ITCH (itchy E3 ubiquitin protein ligase)
- ASTN2 (astrotactin 2)
- AFF4 (ALF transcription elongation factor 4)
- MSN (moesin)
- FMNL2 (formin like 2)
- ZMYND8 (zinc finger MYND-type containing 8)
- UTRN (utrophin)
- WTAP (WT1 associated protein)
